Gene list: BRD-K36740062_GSK-1070916_HT29_24_h_3.33_um
Species: Homo sapiens
Database: Harmonizome dataset LINCS L1000 CMAP Signatures of Differentially Expressed Genes for Small Molecules
Set type: small molecule perturbation
Association: gene-small molecule associations by differential expression of gene following small molecule perturbation
Measurement: gene expression by L1000 assay

Increased expression (36):
1060P11.3, ARL4C, BZW2, CYP1B1, EZR, FGFR3, GAGE3, GAS6, GDF15, GLRX, GOLM1, MECOM, MMP12, MVP, MYOF, NEU1, P2RX4, PALLD, PAPSS2, PEG10, PSMD9, REG3A, S100A2, SPINK1, SPON2,
SQSTM1, SST, SULT1C2, TACC2, TAOK3, TFAP2A, TKTL1, TRIM2, TRIM8, TUBA1A, UCHL1

Decreased expression (28):
- APP (amyloid beta precursor protein)
- C7 (complement C7)
- CCNE2 (cyclin E2)
- CD36 (CD36 molecule (CD36 blood group))
- CDC42 (cell division cycle 42)
- CDH2 (cadherin 2)
- CXCL12 (C-X-C motif chemokine ligand 12)
- DPYSL3 (dihydropyrimidinase like 3)
- ELP1 (elongator acetyltransferase complex subunit 1)
- FHL1 (four and a half LIM domains 1)
- FLRT2 (fibronectin leucine rich transmembrane protein 2)
- IFRD2 (interferon related developmental regulator 2)
- LGALS3BP (galectin 3 binding protein)
- LTF (lactotransferrin)
- NELL2 (neural EGFL like 2)
- NRN1 (neuritin 1)
- PDIA3 (protein disulfide isomerase family A member 3)
- PDLIM1 (PDZ and LIM domain 1)
- PEX11A (peroxisomal biogenesis factor 11 alpha)
- PXMP2 (peroxisomal membrane protein 2)
- RGS2 (regulator of G protein signaling 2)
- S100A12 (S100 calcium binding protein A12)
- S100A7 (S100 calcium binding protein A7)
- S100A9 (S100 calcium binding protein A9)
- SELENOW (selenoprotein W)
- SLC16A3 (solute carrier family 16 member 3)
- SLC7A5 (solute carrier family 7 member 5)
- TNFAIP6 (TNF alpha induced protein 6)
